Gene set: CRCGN017_MCF10A.WT.HP_24H:M07
Species: Homo sapiens
Database: Harmonizome dataset Carcinogenome Chemical Perturbation Carcinogenicity Signatures
Description: chlordane 99.8 um perturbation at 24 h in MCF10A.WT.HP (Carcinogenome)
Set type: small molecule perturbation
Association: gene-small molecule perturbation associations by differential expression of gene following small molecule perturbation
Measurement: gene expression by L1000 assay

Increased expression (1000):
HBA1, PRKCQ, F7, F2R, SPX, CTF1, ETV1, GAA, GARRE1, GRAP2, PDE1A, ITGAL, C2CD2, CETP, FRAS1, LOC124907090, SKAP1, EGR3, CXCL2, KLHL21, ARHGAP24, GNAI1, PTPN20, PAPPA, ICAM3,
PROS1, MROH7, RGSL1, INSL4, DLL3, OR7A17, RORB, SLCO5A1, MYLK, TRIM58, PIK3CG, HIC1, PSTPIP1, ANO1, CD226, CCS, KRT2, FOXRED2, NLRP1, RPL39L, CBL, MPIG6B, TNN, HSD17B3, DNM1,
MLANA, AGR2, OR1G1, AQP2, IL13, OR11A1, BTN1A1, ODAD2, CPNE7, CCR8, ROPN1B, NPPA, EVC, HAVCR1, IFNA6, ZNF280B, AOC2, KRT35, TRPV4, CNTNAP3B, CCL1, RRH, MAMLD1, CHRM5, PLXDC1,
LIM2, FOXD2, LSP1, SYT1, KRTAP5-2, ABI3BP, ZNF507, ABCC5, ATP2A3, PRDM5, CCN6, NANOS3, GDF10, APOLD1, UNC93A, GSTA3, GCM1, MCF2, SNAP25, ADAM21, GLI2, PF4V1, VEGFD, EGF, KIT,
SHOX, SLC17A1, LALBA, RBM6, PRND, TAS2R13, LCN1, OR1D4, KRTAP5-3, HNRNPCL1, CABP5, LGSN, TAF1, CXCR3, KCNJ13, CYP11A1, ASB4, CLCN5, GPR132, CASK, GP6, IL21, EMC10, OR7A10, MXD3,
HLA-DOA, OR1A1, OPRPN, CTAGE1, PNMA8A, CHRNB3, TCHH, NSUN7, RDH8, KDM4D, FAM110A, TRAIP, CASR, MEPE, FAM13C, EXOC6B, LORICRIN, ZNF343, PHEX, TATDN2, VGLL4, CNRIP1, TRPC1, CCL27, BCL2,
OR3A1, ADPRH, IL2RA, LMF1, GTF3C5, ASIC4, GNAT3, NR0B1, NFATC4, NUP93, CHRNG, HLCS, PTGS2, IL19, TAAR2, OR7A5, KRTAP1-3, HID1, P2RY10, PDZD7, PRH1-TAS2R14, GFM1, KCNJ10, MPPED1, ELF5,
SYNGR3, IL12A, CASS4, IFNA10, OR1E1, IKZF4, AGBL3, IKBKB, SSH1, CENPC, TGFB3, ZNF556, ASB9, OPN1SW, OR2J3, FCHO1, RFX3, ADAMTS6, F2RL2, GLP2R, IL5, MAGEB1, QTRT2, SENP7, MYH13,
MATN1, ADAM20, RCVRN, GPR3, TRMT9B, B4GALNT1, CHRD, CRHR2, EMX1, OSGIN1, SERPINB9, GPR52, HBB, AIPL1, TPSD1, TUBA8, GPR31, SIGLEC8, GYPC, GJA8, GRK1, ADAMTS3, SPINT4, PPP1R3A, NSD3,
COL5A3, OR2S2, MYH7B, IFNA21, HCN4, SPO11, HOXC5, CD3E, RAVER2, PYHIN1, CDH2, FHL5, GNG7, PRRG3, KRT36, OR2W1, ITGA9, GSTM2, E2F2, POU2F3, KLF8, GUCA1B, KCNQ3, S100G, STAT5A,
NEFL, IL24, CDY1, OR10J1, FOXI1, FGF22, RBBP7, IL22, OR10H2, ZNF157, STX11, ADAM29, HLA-DRA, NRIP2, HTR1B, IL10, HLF, GZMK, SRC, DSG1, DRD5, DIAPH3, SPATA31A3, IQSEC1, UTY,
CD40LG, PPEF2, FOXN1, CABYR, GPR20, SMR3A, FAM135A, NALF2, MLNR, KRT1, PSPN, POU3F3, FZD8, TEX12, LOC100996750, PTH2R, SLC22A11, C1QL1, COL14A1, TAS2R4, RIPPLY3, DEFB126, LY9, GPX7, KSR1,
LGALS13, SLITRK2, CREM, TEC, MYO3A, BAHD1, FBXO24, OR2J2, SOX30, NR4A1, LGI2, ZNF10, DEF6, ZNF451, BICC1, MYL7, WWOX, CNTN5, OR2F2, NAP1L2, CHRNA10, TSPO2, AKAP3, OR3A3, NRDE2,
ATP10D, ASMTL, ZNF80, NPY5R, NMBR, GATA2, GLRA1, ZFP37, RASAL1, NRL, CNTN1, GALK1, GML, CCDC144A, NPY4R2, KCNV2, PITX3, SLC25A31, VEGFC, NOX3, APBA1, OLFML2B, TDRKH, HGFAC, PCDHGB5,
HRH4, KPLCE, CDC14A, PLA2G2E, GCM2, TBL1Y, TSBP1, CFAP73, MTNR1B, GP5, PENK, XCR1, ABCC9, SH3PXD2A, GSTA4, CNTN6, IFNA5, OR7C2, CAND2, NTNG2, GABRA3, NIPSNAP3B, TIAM1, EDA, TMPRSS6,
PAPOLB, HAND2, SNTG2, ARHGEF6, IL25, SSTR4, ABCC2, SLCO1A2, CHMP6, VCPIP1, MAGEB3, SLC37A4, TNFRSF8, TBX21, SCN11A, ADAM18, ADAM30, CDH8, PCDH11X, SYK, LIPC, SSUH2, MROH9, CEP97, GATA3,
PREX2, MAP3K1, TRIL, AFF2, DTNB, RNPEPL1, CLDN14, IFNW1, HLA-G, ADH7, KIF24, ZPBP, CFAP46, IFNA16, IFNA8, OR2H1, LRCH3, POPDC2, SLC17A3, PRDM13, PTPRJ, CPNE2, ACBD4, KCNAB3, FGF16,
OR2B6, FAABTP, IGFBP3, TBX4, LOC124900388, OR1E2, HOXC13, RAD21L1, PRAMEF12, IFNA1, SLC25A30, GNG13, MYH15, CRYGB, KRTAP9-9, SIRPG, ATXN3L, ZNF493, GABRQ, KCNE2, PTGIS, FASLG, NRG2, GRIK3, CIRBP,
DCAF1, TNFSF11, NYX, GPRIN2, NR1D2, CKMT2, ADAMTS20, PTGIR, ONECUT1, UGT2B4, POU6F2, BNC1, COL6A2, FAM53B, ADAMTS9, MSI1, PDE4D, COL4A4, CEBPA, PDE4B, SLC12A1, ABCB1, MTRF1L, TPK1, OXCT2,
GHSR, HLA-F, TLL1, CCT6B, SLC6A16, EFR3B, GSTA1, SLC45A2, PHLPP1, STAT5B, CFAP68, SLC6A5, SULT2A1, HLA-DRB1, CRLF2, RBP3, TAS2R8, PTGER3, ADCYAP1, CHRM2, CCN4, TAS2R1, SLC6A11, PRKCE, ZMYM2,
CNGB3, GATA1, STARD8, ID2, ZNF257, AHI1, SELPLG, MGAT4C, PLSCR2, TLE6, TCP11, TFF1, ALMS1, ASTN1, IL18R1, IL16, GPR68, MS4A5, SAPCD1, VWA7, GPR22, DOC2B, FLT3LG, LEF1, CLCNKB,
STRA6, SPTLC2, IMPG1, PTGER1, GNRHR, NDE1, NASP, KCTD11, TFCP2, COL13A1, TYR, KCNK2, COL18A1, IL3RA, PIK3C2G, LRP2, COLQ, OR10H1, DOT1L, KNL1, IGF1, CRYGA, CSPG4, CD96, PHF20L1,
EDDM3B, GAD2, ZNF587B, CHRM4, SLC24A4, GRM6, CCDC177, PHKA2, TNFAIP3, BUB1B-PAK6, ICOS, SIRT4, CCND1, ALOX12B, REM1, OLFML1, RHEX, VHL, KCNK13, FMNL1, NID2, JAK3, USH2A, CETN1, WFDC2,
ACOXL, RAB40A, TRAT1, WNT2B, DNAH2, OR7C1, FGFR1, MSH4, TMEM156, OR1F1, ZNF214, MMP27, N4BP3, NME8, CD8B, USP29, DUSP2, NFKB2, ZNF550, ICAM1, BMP8B, SLC35H1, AMHR2, AMOT, NKX6-1,
COL19A1, ZNF711, DCHS2, SLC16A8, CYP3A43, GPR18, EZH2, GUCY2F, NPVF, RAB11FIP3, CDKN2D, PAX4, NLRP3, TRPC5, HTR1F, UNC5C, ZNF571, TEX13B, MKRN3, TRPC3, PRAMEF26, AFF3, UCMA, RPS6KC1, ACRV1,
SLC5A2, CCDC7, OR52A1, ALOX15, OPN1MW3, GYPE, SLC5A7, PRKN, PF4, CYP21A2, SLC13A1, QPCTL, BRS3, OPRM1, TESPA1, SLC2A4, NOVA1, PTPRT, CDH20, ZNF613, NCR1, GFRA4, NPAP1, GPR75, ZNF674,
POU4F1, MTMR7, KCNB2, SLC22A2, EPB42, GHRH, CYTH4, ADCYAP1R1, GYPB, OBSCN, CRISP1, CRYBA4, NELL1, FOXJ2, PKLR, SLC8A1, POU6F1, GRK4, CPZ, PARD6B, HCFC1, SOX3, CD247, ASH1L, VPREB1,
PPARGC1B, NPTXR, TBCEL, UGT2B28, RHCE, ZNF280A, LOC124907012, MORC1, LTK, MAGEB4, BEAN1, KRT85, SPICE1, NHLH1, PRDM11, PEX5L, TAS2R16, ZNF407, LY75-CD302, STXBP1, ELOA2, GAS1, TBXT, MAP2K3, MCF2L2,
GTPBP10, BMP15, AMH, NDUFAF5, SOX17, EPPIN, CACNA1H, GABRR1, MMP16, KIF17, MYT1L, PCDHA3, RCAN1, OR12D2, KCNJ6, THAP9, PLA2G2D, BCL2L10, JPH2, PBOV1, SOS1, COL15A1, ZNF492, MGAM2, SELE,
ACTL7B, KLRC3, SDK2, LTB4R, XYLB, GIPR, ZNF287, CYLC2, ZIC4, OR1A2, PHF14, PMAIP1, WDR48, ZBTB39, BTN3A1, ADAM7, DENND5B, IFNA7, KRTAP2-3, GRPR, NT5DC3, CSN1S1, SLC6A2, SLC22A13, CELA2A,
GNAT2, HCLS1, SPATA1, ZXDA, ZNF660-ZNF197, PCNX1, KCNG2, NR4A3, TYRP1, CHRNB4, SLC18A1, TRAF1, CHAF1B, SPTLC3, BTN2A2, CD28, CTPS2, HS3ST3B1, CCKBR, TNFRSF9, NGB, TFAP2C, RNF144A, P2RX3, MMP23B,
B3GAT3, CALML3, NR1D1, CDKN2A, SPATA31C1, CYP7A1, GJC2, SERPINB7, CCDC170, TAS2R7, WNT4, S1PR4, AANAT, BMP3, FKBP6, NTSR2, CATSPERB, MYLK3, ST8SIA5, AGTR1, SULT1C4, ABCA6, DDO, GJA5, IL9R,
ZNF471, IL26, SLC6A13, TRPM1, PPP6R1, NLGN4Y, MUC5AC, GPR50, SSX3, UGT2A1, GOLGA6B, S100A5, KISS1, GRIN2B, KCNC4, WHRN, AP3M2, H4C7, PRRX2, ADA2, CYSLTR2, SIRT3, PIK3C3, PGLYRP1, ZBTB25,
CEP112, SPACA1, SH2D3C, TXK, COMP, IL4, GALR2, EPHB1, ZBTB20, PDE6H, GALR1, OR2B2, WIPF1, THRB, OR5I1, CAVIN2, DCAF13, FMO1, RGS7, ANKRD26, SLC14A2, DLGAP2, FN3K, PDYN, BRCA2,
ANO10, LAX1, ELL, LYRM9, SPTA1, RALGPS1, COQ8B, SLC7A4, HPSE2, ASXL3, PRKAA2, RXFP3, PLCH1, TBXA2R, ZNF83, RFPL2, FFAR2, TLR4, IRF4, CDX4, OR10C1, ADRA1A, LOC105379278, HSD3B2, ABHD18,
TSSK1B, OR7E24, GFRA2, INHBC, CMA1, OR1D2, WRNIP1, PGM5, ZNF440, TRIM66, PLA2R1, DAPK2, PDE6C, NECAB2, HCRTR1, EVX1, FECH, SPTBN5, TXLNG, OR3A2, KCNK7, SLC9A5, ZNF506, MFAP3L, EXTL1,
ZNF81, GABRG3, GADD45G, IL9, IL1R1, CFAP69, GFI1B, ADRA1D, HEYL, TAF7L, AMELY, OVOL3, ENPP1, TXNRD1, TRPC7, PDE10A, TNFSF12, QSER1, NFATC1, NAALAD2, OCM2, MC5R, FOXE3, CD74, IL37,
SPATA17, MTMR10, RNF32, TP53AIP1, FLRT1, KCNMB3, RFPL1, CEP290, PSORS1C1, CNNM1, ZNF37A, HAS2, YBX2, FCAR, GRM8, DOCK6, RBM38, NPHP1, EHMT1, NBEAL2, OR10H3, TBC1D19, TMEM8B, SOX5, A4GNT,
GPR171, AFAP1, DENND3, UBASH3A, ARC, TRIM49D2, GRIA4, ADAMTS7, SHH, SLC13A3, GPX5, CCL16, ZNF862, CYFIP2, NCOA3, EMSY, MAGEC1, LPGAT1, EDNRA, ARL4D, SYNE1, GSC2, TNP2, IL1RAPL2, SLC30A10,
TMPRSS15, PRR3, PDE12, JCHAIN, PSORS1C2, PACS1, TBX2, HLA-DRB3, LRRC3, KCNQ4, CSRNP3, FGF23, PCDHGC3, ZNF585B, NOL10, DRC4, SEMA7A, SLC5A12, PAX7, CFHR5, TLL2, NECTIN4, UCP3, PPM1F, EED

Decreased expression (608):
MSMO1, UFM1, ZDHHC6, RSU1, LAP3, PGAM4, EMC6, MAPK13, LMAN2L, ITGAE, ANXA2, POLR2I, PPIC, TXNDC9, DNM1L, TKT, MRPS16, UQCR10, FABP5, TUBA4A, AKR7A2, CAB39, TDRD7, LYRM2, ATP6V0B,
SCD, SUCLA2, MRPL58, CCT5, TAC4, CHIC2, HACD3, MSN, NUP85, S100A8, PHKA1, NOP10, PLK1, HEBP2, BCS1L, DNAJA3, F3, VPS28, ARPP19, CIAO2B, MRPS7, OSBPL1A, ZNHIT2, NPDC1, SPRING1,
LOC112694756, TSPAN4, INSIG2, HSPA8, TMEM164, PCGF1, SMG8, MREG, NOL8, DNAJA1, RARS1, SAA2, UFC1, SLC5A6, PIK3R4, SLC31A1, DSE, DFFA, HSD17B11, CANT1, HPCAL1, AKR7A3, TEFM, ARMC6, YARS2,
TNIP1, CFAP20, HMGCR, LAD1, P4HA1, NDFIP1, MAIP1, BID, TSPAN14, FAIM, ADORA2B, CHORDC1, NUTF2, STAG3, EVL, DHCR24, TLE1, MRPL15, NSDHL, CRNKL1, FKBP1C, CYREN, EPB41L4B, NR2F6, MRTO4,
HSD17B7, GMFB, UPP1, RAB25, DNAAF5, WASF3, TAX1BP3, NUDT15, UBE3C, ACOT8, LLGL2, CARS2, TTLL12, TRAK2, ACSL3, KPNA3, PGK1, PRPF4, HPS6, VTI1B, EIF5, NIF3L1, MED28, UPF2, PYDC1,
ERI3, TCERG1, CYP51A1, RBM39, MSRB1, KIF20A, ENTPD7, DRAM1, AGPAT5, CEPT1, ANXA1, CERS2, CTNND1, FASN, TMSB10, S100A10, EXD2, ZNF232, TMBIM1, GNL3, PEX2, EXOSC8, SNX7, PNRC2, PPL,
TFRC, WDR12, S100A14, SAC3D1, METTL18, CLN3, HOMER3, NDUFB3, GPX3, MAOA, SDCBP, HMGCS1, JPT1, PLA2G2A, TP53, ETHE1, TOM1L1, GLCE, SCRN1, DHX15, ACOX1, AMZ2, SLC35E2B, TMEM184C, ASDURF,
SHC1, PBX3, ADH5, HSPE1, PEF1, SSR3, ELMO3, SLC31A2, LTA4H, POGK, SYPL1, MTRR, SDAD1, LYRM1, ADSL, PTEN, BSG, DENND2D, GLUL, HOXA10, CYB5A, GPRC5A, DHX32, BOLA2B, ZNF146,
CLDN7, AHCY, TMEM265, COA4, MCAT, LBHD1, DTD1, STEAP3, ABLIM3, LARP7, INTS13, KCTD12, IPO4, CPTP, STIP1, DENND1A, PPP1R13L, ENTR1, ACY1, AKAP11, KAT2A, CHMP5, ZNF706, CELF2, ATP9A,
ARHGEF18, RMDN3, SUPT4H1, MTCH1, MARCO, COA3, FASTKD1, TAGLN2, CNIH4, GAP43, AP5S1, SEPHS2, THAP4, TMEM208, TM2D3, C1GALT1C1, ADPGK, MST1R, LPL, PSMB5, PCBP1, SNX3, ALG11, HSPA1B, CCDC51,
GMPPA, GCHFR, ERBB2, HOXA10-HOXA9, B4GAT1, PSENEN, SCYL3, C1QA, HNRNPH2, IDI1, PUS3, PSMD1, IFNGR2, RABGGTA, ERO1A, LPCAT1, UTP6, MTX2, PLAAT3, KATNBL1, SLC1A3, SEH1L, ATP6V1H, YBX3, VBP1,
FBXO3, TAF7, P2RX5, TBCE, TMEM126B, PRR15L, AKIP1, MRPL37, C1QB, TPD52-MRPS28, CAPRIN2, ATIC, GSTT1, CSTF2, ATP1A2, AGPAT2, SIRT7, MMACHC, ACLY, TLCD3A, NOL11, HOXA5, CAV1, AVPI1, MAP2K1,
NDUFAF4, CALR, DBI, NAA10, ST20-MTHFS, PDSS1, CTCF, TSPO, SRI, TNKS2, BPNT2, VPS26A, GRB2, COPG1, SRMS, BCL7B, VPS51, GTF3A, VPS4A, CREG1, MTO1, ZDHHC4, AUP1, G6PC3, MKKS,
DDX1, DTX2, PNO1, TGDS, NAXD, EMC2, CDK5, DDX56, TOMM22, MVP, PIK3C2A, IFITM3, MRPL46, RPE, COA7, AP1S1, SLC37A1, CEBPB, IFI6, ZNF33B, TMEM187, TIGAR, BSPRY, TIMM10B, ITGB1BP1,
TMEM33, MMP24-AS1-EDEM2, ATG5, WSB2, BRCC3, CDA, DDX50, DHX16, NIP7, PLEKHA1, SNX5, DUS1L, NHERF1, MAPK6, H2AC25, ENSA, TMEM59, NTHL1, AGGF1, ESRP2, MUS81, GALNT10, PGGHG, BANF1, S100A2,
CNBP, DSG2, DUSP11, TXLNA, MARCHF5, RFTN1, CYB561D2, RAB13, CHCHD2, GEMIN6, APH1A, NUDT2, EIF3H, ABRAXAS2, UTP18, C1QBP, ZNF593, AHSA1, GMEB2, TNFRSF12A, CDR2L, INSIG1, AIMP1, MSRA, TIMP2,
ID1, ALG5, THAP11, MMADHC, RNF111, TSPAN3, TCP1, VANGL1, HINT1, RAD51C, AHNAK2, PREB, GIPC1, PAFAH1B2, RDH14, ZDHHC7, SORBS3, SAP30L, PDIA6, CAPNS1, AIMP2, CDC42SE1, ACACA, BASP1, KRT19,
PRR13, MRPL48, RPF1, DNAJC3, COX16, MXI1, FAM32A, INPP1, ANKRD49, TOR4A, TBCB, LAMTOR2, FTH1, EIF4EBP3, CCL18, PLPP2, BIK, STAT3, PPP1R7, MAPK3, ZNF747, MORF4L2, AURKA, PPDPF, PLEKHF2,
PIGF, RRS1, WDR3, HDHD5, PSMD5, MTUS1, EXOC1, SYBU, RIPPLY2-CYB5R4, VOPP1, PEX11B, UNC50, DDX41, FXYD3, SHQ1, MFAP1, UBXN2B, APEH, LDHA, ESRP1, ASB13, TIMM23, FOXD1, PLA2G15, DHX29,
PUS7L, GDE1, QDPR, RAB5C, CERS6, TPM1, WTAP, ZC3H14, BLOC1S1, UBA3, DPP3, MTMR6, DCTN3, GPC4, CAPZA2, STOM, YWHAE, MAPK12, IARS1, MPC1, RNF113A, MRPS18A, AGAP1, TERT, RABGGTB,
PTGES3, CTSZ, EIF2S1, PDCD6, NR1H3, CSTPP1, NME1, PSMD10, XPO1, MRPL3, ATP6V1F, SPPL2A, TOB1, GTF2H4, RBM7, ATP13A1, SLC16A3, PERP, BAG6, ASAP2, TRNAU1AP, GPD2, PPP1R11, MTA1, UBE2Q1,
ELL2, UROS, PPP1R14B, BACE2, ATP1B2, TOGARAM1, CSTF3, MCRS1, AASDHPPT, CES2, NOTCH1, RND3, WDR74, TPRA1, MIS12, SELENOT, EFNA1, PUS7, RTN3, EPS8L2, COPS5, ERGIC2, RUSC1, HTRA1, ZBED2,
IDH1, ZNF195, BCKDK, RCL1, CLN5, EPHB4, HSPB1, CCRL2, OXCT1, MRPL18, RPS6KA2, LDHD, IFIT1, HRAS, MRPL4, CD9, AP1M2, CNOT9, SMUG1, PARP12, HSBP1, VPS52, PAGR1, DYNLT1, MLXIPL,
RABIF, STT3A, FKBP15, SH3BGRL3, SLC27A3, SDC2, FABP4, RHOB, MAPKAPK3, SLC35A5, BCAP29, WDR77, CGRRF1, AAMP, BET1, NDC1, LMBRD1, TRIP13, YIF1A, RABEPK, TMCO1, EEF2KMT, SH3YL1, GPBP1L1, USP6NL,
FRAT2, APEX2, DEXI, LSM2, MCTS1, SPEG, HILPDA, TOMM40
